Organism: Homo sapiens
Source: Enrichr library Sciplex Drug Perturbation Signatures 2025
Set type: genes differentially expressed after treatment with a drug or compound
Resource: https://jaspar.elixir.no/

Up-regulated or higher (500):
AARS1, ABCA1, ABCC3, ABCC4, ABCG1, ABHD18, ACSL3, ACYP2, ADAM17, AGFG1, AGO3, AK1, AKAP10, AKR1B1, AKR1C1, AKT3, ALG13, ALPK1, ALPK2, ANK3, ANKRD13C, ANKRD17, ANKRD27, ANKS1B, ANO6,
AOPEP, APBB2, APP, APPBP2, AREG, ARHGAP12, ARHGAP26, ARHGAP5, ARHGEF12, ARHGEF28, ARID2, ARIH1, ARMC9, ASH1L, ATAD2B, ATE1, ATM, ATOSA, ATP1B1, ATXN1, ATXN2, AUTS2, AVEN, B4GALT1, BCAS3,
BCL2L13, BCL6, BHLHE40, BICDL1, BIRC6, BLVRB, BMPR1A, BMPR1B, BRAF, BRWD3, BTBD10, C2CD5, CA5B, CACNG8, CAMKMT, CAP1, CAPN2, CAPN8, CARMIL1, CARS1, CCDC57, CCDC91, CCNT1, CCNY, CD2AP,
CD99L2, CDC42BPA, CDH17, CDK19, CDR2, CDS2, CEMIP2, CEP112, CHD8, CHGB, CHST11, CKAP4, CLASRP, CLIC4, CLIP1, CLIP2, CLIP4, CLU, CNNM1, CNTN1, COG5, COL4A3, COMT, COX6A1, CP,
CPEB2, CTSS, CUEDC1, CUX1, CYRIB, CYSTM1, DAPK1, DENND1B, DENND4A, DFFA, DHRS3, DHX32, DHX34, DIP2A, DMGDH, DNAAF9, DNAH14, DOCK4, DOCK5, DPP10, DPYSL2, DYNC1LI2, ECE1, EFNA5, EGFR,
EGLN1, EIF3H, EIF4G3, ELF3, ELOF1, ELOVL6, EPHX1, EPS8, EREG, ERGIC1, ERN1, ERRFI1, ETF1, ETNK1, ETV6, EXOC6, EXOC6B, EXOSC1, EZR, FBXO17, FBXO22, FBXW7, FCGBP, FCHSD2, FDFT1,
FERMT2, FGD6, FGFR1, FHIT, FLVCR1, FMNL2, FOXN2, FRMD5, FZD6, GALNT15, GARRE1, GART, GBE1, GCNT2, GLS2, GNE, GOLGB1, GOLM1, GOLT1A, GOSR1, GPATCH2, GPCPD1, GPR75-ASB3, GPX2, GRAMD1B,
GSAP, GTF2H1, GTF2H3, GTF3C2, H2AC6, H2BC5, HDAC8, HEATR5A, HECTD1, HERC4, HEXA, HIF1A, HIP1, HLCS, HOMER2, HSD17B14, IARS1, IDH1, IDI1, IFFO2, IL13RA1, IL1R1, INTS10, INTS6, INVS,
IP6K2, IRAK2, ITGA10, ITGA2, ITGAV, ITGB5, ITM2B, ITM2C, ITPR2, JMJD1C, JUP, KANK1, KCMF1, KCNT2, KIAA0232, KIAA0319, KIF1B, KIFC3, KLF6, KLHL24, KPNA1, KTN1, LARP1, LARP4B, LHFPL2,
LIMA1, LINGO2, LITAF, LLGL2, LMAN2, LMNA, LMTK2, LOXL2, LPP, LRMDA, LRP10, LRP11, LRP5, LRRC37A3, LRRFIP1, LRRFIP2, LTAP1, LTBP3, LTBR, LURAP1L, MACF1, MALT1, MAML3, MAP3K14, MARCHF7,
MBNL1, MBNL2, MBTD1, MDM2, MEGF8, MELTF, METTL15, MFSD6, MGLL, MKLN1, MLF1, MLPH, MLXIP, MPPE1, MRPS11, MRTFB, MTHFD1L, MTMR2, MYADM, N4BP2L2, NAA38, NAPEPLD, NBR1, NCEH1, NCKAP1,
NCOA6, NDUFAF2, NEBL, NEDD4, NEK4, NETO2, NFATC2, NFE2L2, NFIB, NGLY1, NINL, NOL10, NPAS2, NPLOC4, NQO1, NR4A1, NR5A2, NR6A1, NRG1, NT5C2, NT5C3A, NTN4, NUAK1, ODR4, OGA,
OPA3, OPHN1, PACS1, PAQR5, PARD3B, PATJ, PCDHB16, PCED1B, PCMT1, PCNX1, PCSK5, PDS5B, PEDS1, PELI2, PER3, PERP, PGM2L1, PHC3, PHF21A, PHF3, PHGDH, PIK3C2A, PITPNA, PLCB1, PLCXD3,
PLEKHB2, PLOD2, PLPP1, PMEPA1, PNPLA6, POC1B, POFUT4, PPARG, PPP1R21, PPP1R9A, PPP6R1, PRDX4, PRG2, PRKAA1, PRKD2, PRNP, PROC, PRSS3, PSAT1, PSMD5, PSME4, PTBP3, PTGR1, PTK2, PTPN3,
PTPN4, PTPRJ, PTPRK, RAB7A, RABGAP1, RAD51B, RALGAPA1, RAPH1, RARRES1, RASA2, RBPMS, RDH10, REEP3, RERG, RFWD3, RHOA, RHOBTB3, RHPN2, RNF145, RNF213, RNF24, RNF38, RORA, RPRD2, RPS27A,
RRP12, S100A4, SAMD12, SAMD4A, SCAF11, SCD, SEL1L3, SEMA3C, SEMA4B, SEPTIN10, SERINC1, SERPINE1, SETBP1, SETX, SFTPA2, SH3KBP1, SHLD1, SKIL, SLC20A1, SLC23A1, SLC25A21, SLC26A11, SLC2A13, SLC35B4, SLC35F3,
SLC35F5, SLC38A1, SLC4A7, SLC5A3, SLC6A6, SLC7A5, SLFN5, SMIM14, SMOC1, SMOX, SMURF1, SNTB2, SNX25, SOAT1, SOCS6, SOS1, SPAG9, SPECC1, SPINT2, SPIRE1, SPPL2A, SPRED2, SQSTM1, SREBF2, SRFBP1,
SRPK2, SRPX2, ST3GAL6, STAT3, STIM2, STK39, STT3B, SUGP2, SUPT6H, SUSD1, SYAP1, SYNJ2, SYT1, SYTL2, TACC1, TACC2, TAF15, TANC2, TAOK3, TBC1D15, TBC1D16, TBC1D4, TBC1D8, TERF2, TFPI,
TGOLN2, THSD7A, TM4SF20, TMBIM6, TMC5, TMCO1, TMEM106B, TMEM117, TMEM164, TMEM230, TMEM41B, TNFRSF21, TNS3, TOM1L2, TPD52L1, TPST1, TRIP12, TSPAN15, UACA, UBE2H, UCK2, UGDH, ULK1, USO1, USP3,
USP34, UTRN, VASP, VOPP1, VPS13C, VPS53, VPS8, VSIG10, WAC, WARS1, WASF2, WASHC4, WDFY2, WDR41, WWOX, WWTR1, YAP1, YEATS2, ZBTB1, ZCCHC7, ZFP36L1, ZKSCAN1, ZMYND8, ZP3, ZZEF1

Down-regulated or lower (500):
AATF, ABCC1, ABCC2, ABHD3, ABTB3, ACBD6, ACTG1, ACTN1, ACTN4, ADGRA3, ADNP, AGAP1, AGR2, AHNAK, AKAP12, AKAP9, AKR1B10, AKR1C2, AKR1C3, ALDH1A1, ALDH3A1, AMBRA1, ANKH, ANP32A, ANP32B,
ANXA2, ANXA4, AP1G1, AP1S3, AP3B1, APLP1, ARF4, ARFGEF3, ARHGAP11B, ARID1A, ARID4B, ASXL1, ATAD2, ATP2A2, ATP5F1C, ATP5MF, ATRX, ATXN10, ATXN7L1, AURKA, BASP1, BAZ1A, BBX, BCL2L1, BICC1,
BLM, BRCA1, BRI3BP, BRIP1, BZW2, C2CD3, CA12, CALM1, CALM2, CALR, CAMK1D, CAPNS1, CCNI, CD44, CD81, CDC42SE2, CDK6, CEACAM6, CELF1, CENPF, CENPK, CENPP, CEP128, CEP295, CHCHD3,
CLASP2, CLDN2, CLTC, CMIP, CNTLN, COBL, COMMD10, COP1, COPA, CORO2A, COX8A, CSE1L, CSGALNACT1, CSNK1A1, CYP20A1, CYP4F11, DCBLD2, DCDC2, DCTN2, DDX52, DDX56, DENND5B, DNAJB14, DNAJC3, DNAJC5,
DOCK10, DSG2, DUSP16, DUSP4, DYRK1A, EHBP1, EIF2AK1, EIF4G1, EIF5AL1, ELF2, ELMO1, EML4, ENO1, EPB41L1, EPC1, ERC2, ERCC6L2, ESCO1, EVA1C, EXT1, FAM107B, FAM13A, FANCA, FANCC, FBXL20,
FBXW11, FDPS, FIGN, FLNA, FLNB, FMN1, FN1, FNDC3B, FOXJ3, FOXK1, FRAS1, FTH1, FTL, GABRB3, GAPDH, GCLC, GCLM, GDNF, GFPT1, GLIS3, GMDS, GMPS, GNA12, GNPDA1, GOLM2,
GPATCH8, GPC6, GPR135, GRID1, GSR, GTF2I, H3-3B, HACD3, HADHB, HDGFL3, HDLBP, HELLS, HERC2, HNRNPC, HSP90AA1, HSP90AB1, HSP90B1, HSPA5, HSPG2, IGF1R, IGFBP3, IL18, IMMP2L, INTS2, IPO7,
IREB2, ITGA3, JAG1, KAT6A, KIF13A, KIF18B, KLF12, KLF5, KLHL20, KNTC1, KPNB1, KRT18, KRT19, KRT8, KRT81, KYNU, LAMB1, LANCL1, LARGE1, LARP4, LASP1, LDHA, LGR4, LIMCH1, LYPLA1,
MAGI3, MAP1B, MAP2K1, MAP2K6, MAP4, MARCHF5, MARCKS, MARK2, MCCC2, MCM4, MCU, MED13, MED13L, MEIS2, MELK, METAP2, MFHAS1, MGA, MGST1, MICU1, MIS18BP1, MKI67, MLKL, MLLT3, MORF4L1,
MPRIP, MSI2, MSRB3, MUC5AC, MUC5B, MXD4, MYCBP2, MYO10, MYO1D, MYO1E, MYO5C, MYO9B, MYOF, NAP1L1, NARS2, NAT10, NCAPD2, NCAPG, NCOA2, NCOA3, NEB, NEDD4L, NF1, NFAT5, NFATC2IP,
NFATC3, NFIA, NLK, NOP58, NRCAM, NRP1, NSD3, NSMCE2, NUCKS1, NUP62, NUP98, OLA1, P4HA1, PABPC1, PACSIN2, PAICS, PAK4, PALS2, PAPPA, PARD3, PARP4, PBX1, PBX3, PCBP2, PCM1,
PCNT, PDE10A, PDE3A, PDE4B, PDE4D, PDE7B, PDIA3, PDIA4, PDIA6, PDLIM5, PECR, PELP1, PFN1, PGRMC1, PHIP, PIGF, PKM, PKP4, PLCH1, PLD5, PLEC, PLEKHA6, PMM2, POLA1, POLR2L,
POTEF, POU2F1, PPIB, PPP1CA, PPP1R12A, PPP3CA, PPRC1, PRKCA, PRKCSH, PROCR, PRPF40A, PRR11, PRRC2B, PSMD1, PTEN, PTGES2, PTPRA, PTPRM, PUS7, QRICH1, QSER1, QTMAN, RAB10, RABGAP1L, RANBP17,
RANBP2, RAP1B, RBFOX3, RBL1, RBM47, RBM6, RBMS1, RBMX, RCOR1, REPS1, RFX7, RHOBTB1, RIOK1, RLF, RNF169, RNF34, RPL13A, RPL15, RPL23A, RPL28, RPL30, RPL32, RPL37A, RPL7A, RPLP1,
RPS12, RPS16, RPS17, RPS19, RPS2, RPS24, RPS7, RPS8, RPS9, RPSA, RRBP1, RRM2, RSL1D1, RSPO3, SAP130, SCARB1, SCFD2, SEC11A, SEMA3A, SEPTIN6, SERINC5, SF3B2, SFPQ, SFXN1, SHANK2,
SHTN1, SIAH1, SIN3A, SIPA1L1, SIPA1L3, SKA2, SKAP2, SLC12A2, SLC22A3, SLC41A2, SLC45A4, SLC7A11, SLX4IP, SMARCA5, SMARCC1, SMC1A, SMC3, SMC4, SMG6, SMG7, SNX17, SNX5, SPATA17, SPATS2L, SPTBN1,
SRGAP1, SSBP3, SSH2, SSR1, ST6GAL2, STAG2, STAU2, STIL, STK24, STK32B, STRBP, STX8, STXBP5, SVIL, SYNE2, TAF1, TAF1D, TANGO6, TBC1D22A, TBC1D5, TBL1XR1, TBX18, TCERG1, TCF7L2, TEAD1,
TENT4B, TFAP2A, TFDP2, TGFBR2, THADA, THSD4, TKT, TMCC1, TMED10, TMED3, TMEM120B, TMEM267, TMEM65, TMOD3, TMSB10, TNFAIP8, TNPO3, TNRC18, TOP2A, TP63, TPI1, TPT1, TPX2, TRAK1, TRAPPC9,
TRIM28, TRIO, TRPM7, TTC17, TUBA1B, TUBB, TUBB4B, TXNRD1, UBA2, UBE2D2, UBE2R2, UBL4A, UBN2, UBR5, UHRF2, UNC13B, URI1, USP24, VAV2, VCAN, VCP, VIM, VMP1, VPS29, VPS72,
VTA1, WASL, WDHD1, WDR43, WDSUB1, WWC1, XPO1, XPO6, XRCC5, XRCC6, YBX3, YIPF6, YTHDF2, YWHAQ, ZBTB38, ZC3HAV1, ZFAND6, ZFP64, ZFR, ZNF280D, ZNF609, ZNF638, ZNF652, ZRANB3, ZSWIM6

Gene list: A549 OFLOXACIN 10UM 72H
